Organism: Homo sapiens
Source: Harmonizome dataset Carcinogenome Chemical Perturbation Carcinogenicity Signatures
Set type: small molecule perturbation
Association: gene-small molecule perturbation associations by differential expression of gene following small molecule perturbation
Measurement: gene expression by L1000 assay

Increased expression (16):
- MSRA (methionine sulfoxide reductase A)
- INPP4B (inositol polyphosphate-4-phosphatase type II B)
- GSTZ1 (glutathione S-transferase zeta 1)
- LPAR2 (lysophosphatidic acid receptor 2)
- ZFP36 (ZFP36 zinc finger CCCH-type)
- MAP3K4 (mitogen-activated protein kinase kinase kinase 4)
- TIAM1 (TIAM Rac1 associated GEF 1)
- CCL2 (C-C motif chemokine ligand 2)
- IKBKE (inhibitor of nuclear factor kappa B kinase subunit epsilon)
- POLE2 (DNA polymerase epsilon 2, accessory subunit)
- NOL3 (nucleolar protein 3)
- CHEK2 (checkpoint kinase 2)
- PSMB10 (proteasome 20S subunit beta 10)
- BTK (Bruton tyrosine kinase)
- NFATC4 (nuclear factor of activated T cells 4)
- SERPINE2 (serpin family E member 2)

Decreased expression (18):
- CCNB2 (cyclin B2)
- LDHD (lactate dehydrogenase D)
- HERPUD1 (homocysteine inducible ER protein with ubiquitin like domain 1)
- HACD3 (3-hydroxyacyl-CoA dehydratase 3)
- HSD17B11 (hydroxysteroid 17-beta dehydrogenase 11)
- CCDC86 (coiled-coil domain containing 86)
- TSPAN4 (tetraspanin 4)
- MAP7 (microtubule associated protein 7)
- RPS4Y1 (ribosomal protein S4 Y-linked 1)
- NGRN (neugrin, neurite outgrowth associated)
- IARS2 (isoleucyl-tRNA synthetase 2, mitochondrial)
- PCNA (proliferating cell nuclear antigen)
- NRIP1 (nuclear receptor interacting protein 1)
- EGF (epidermal growth factor)
- FIS1 (fission, mitochondrial 1)
- PDLIM1 (PDZ and LIM domain 1)
- HMG20B (high mobility group 20B)
- REPS2 (RALBP1 associated Eps domain containing 2)

Set: CRCGN012_HEPG2_24H:N14
aroclor 1016 19.4 um perturbation at 24 h in HEPG2 (Carcinogenome)
